Gene set: RCOR3
Organism: Homo sapiens
Source: Harmonizome dataset CM4AI KOLF21J CRISPRi Gene Perturbation Atlas
Set type: gene perturbation
Association: gene-gene perturbation associations by differential expression of gene A following perturbation of gene B
Measurement: gene expression by RNA-seq
REST corepressor 3.  (NCBI Entrez Gene Database, 55758)

Increased expression (236):
SLC46A2, GCSAM, CPLX4, ZNF843, CBFA2T3, IL5, FAM229A, WFDC6, KCNRG, NOX1, PTGIR, USH1G, GABRD, HGD, MR1, VN1R1, CNR2, ZC2HC1B, CITED1, SPINK1, STRIT1, THEM5, LITAFD, GAD1, TCAF2,
TNIP3, GABRA4, CD22, SCNN1G, RSPO1, PAX9, MS4A12, KCNJ4, RNASE9, RIMBP3, POFUT1, SLC35G5, AZGP1, AMD1, WSB1, TSHZ1, PNLDC1, GYS2, GALNT5, CHRNB2, CHRNB3, MPP4, CFAP54, LGALS2, SPAG6,
PTGS1, DDX53, KIF2B, PNOC, HBZ, TRPC5OS, SLC39A12, DNAH11, TDO2, BTC, PNMA6F, GBP3, PNLIPRP2, MYH8, ASB5, DOK2, TEP1, HTR3E, GATA5, CLEC6A, ELFN2, DERPC, DUSP13B, LOC124903372, ZNG1B,
EZHIP, PEAK3, STPG3, TEX13C, H1-8, PLAAT2, DYNAP, MOV10L1, CHRD, NXPE1, TMIE, RLBP1, CATSPERH, P2RY8, MYBPHL, MAP3K7CL, PI16, ESM1, OLAH, IL1RN, SBSN, ATP2B3, SLC12A3, KLRF1, PDE1B,
IL4, PTP4A1, CBLN3, KNG1, TRIM55, EGR2, PDCD1, PRSS54, SST, KLK5, ACSM1, TMEM202, CHRNA6, HEMGN, PRAM1, CARD9, CFAP47, AGAP2, LHX2, RGS8, ADIRF, CEACAM16, NACA2, IL17REL, PLET1,
KAZALD1, C2orf66, C11orf91, SERPINB11, FIBIN, CST7, PCDHGA2, OPRK1, EDN2, P2RY13, MRLN, KCNK3, HOPX, THBD, PLA1A, SEL1L2, EPO, SLC51B, ATP6V0D2, ARGFX, PTPN7, TMPRSS15, IFNE, TGM1, TGM3,
TGM6, GJC2, PADI6, ADAM29, GPRC5A, SLC36A2, CEACAM20, GOLGA8N, FNDC1, LAMP5, RHAG, PIK3C2G, ADGRF1, PATE3, CARNS1, WNT4, GAS2L2, KCNA5, POU3F2, VTCN1, CSF1R, APOL1, C22orf31, CLCA4, TTPAL,
BRWD1, FGFR1, CD38, CA4, BARX1, EGF, EDEM3, SP2, NDNF, INA, OPA1, LDB1, ZMYND12, GUCA1A, NOS1AP, XBP1, DHFR, RABGAP1, PMM1, CFAP69, RGS11, MAEL, FAM171B, PLIN4, NPM2,
TPP2, PRG4, PSTPIP1, IGSF1, LRG1, PLEKHB1, JDP2, PPAT, ARL14EP, PLA2R1, NSFL1C, SPG21, UBE2E2, PRKD3, TFAM, TXNDC5, UBQLN4, LPAR2, LEFTY1, CFAP97, MSANTD7, TENM2, LAMC2, LARS1, ZNF23,
TMEM218, SLX4IP, ZNF341, NAPB, MIX23, GTPBP6, POLR1B, TOM1, C4orf51, EXD2, SNX16

Decreased expression (119):
NEIL2 SPEF1 POU3F4 ZNF737 NAP1L5 GNRH1 ACVR1C KCP ZNF304 H3C13 RILP PHF3 TMEM63C QTRT1 LINC02762 GALNT9 POSTN CCDC68 STRADA WFDC10A MUC20 ZNF69 PSMA8 LEP ADAM21
PRSS22 GCKR AIFM3 CLDN14 LEKR1 DLK1 SAMD11 C6orf118 PCDHB13 IFIT1 OR2A7 TXLNB SLC5A1 C1orf53 SLC16A11 DCAF4L1 GPRASP3 C17orf107 MOG EFCAB3 HUS1B OR56A3 GCHFR GRIN1 FSHR
BCL2L15 IL11 OR52N2 CD177 ADAM12 NGB MESD NOMO3 ASTN1 FAM228B PCDHGA6 SLC14A1 ZNF750 PPARGC1A DCDC2 CDYL DIPK1B DHX16 TULP2 KCNAB3 ARMCX6 IDO1 DACH2 FST TMEM161B
STARD9 AP1B1 CPPED1 MTUS2 BRINP1 ARHGAP4 FAM171A2 HNRNPM ADAMTSL4 MLXIPL GLE1 ATMIN STK32C YRDC RHPN1 TRAPPC2B ADRA1D AQP4 MGAT4C TRIM5 LPIN1 ARFIP1 FKBP3 KCNB2 HSDL2
ENPP4 CTRL HOGA1 MMP24 RCOR3 PLEKHG1 GALNT16 KRIT1 METTL3 UQCC4 SLC7A1 UCHL1 HPGD PNPLA7 CKAP5 MYDGF SLC25A27 CIAPIN1 LAMB1
